Organism: Homo sapiens
Source: Enrichr library L1000 Kinase and GPCR Perturbations
Set type: genes differentially expressed after knockdown, knockout, mutation or overexpression of the named gene
Resource: https://clue.io/

Up-regulated or higher (300):
EEF1AKMT2, ATOH1, SLC12A3, ZSCAN12, GINS2, ZNF835, ABCC9, MSH3, ST20, PTPRD, NPFF, GRM4, SREK1IP1, A4GNT, SS18, LOC100131298, TPMT, RHEB, IGHA1, STK3, TRDMT1, TCF20, DRD2, PLA2G2F, MAPK4,
PCDHA10, ATP5F1A, ALPK1, PRDM10, HOXB1, RBP4, H2AX, SLC1A4, GTPBP1, ZNF518A, KISS1, PPP2CB, FLI1, TRPM8, LHX5, UBE2K, OSBPL7, ALOX12P2, FSTL4, FOXP3, SGTA, RGR, PHGDH, SPRYD7, SSTR3,
PRKCQ, ALPI, ANO2, ZNF556, COA4, TAF6, PRIM2, PCDHGA11, NECAB2, GFOD2, MAP2K2, ZNF236, CRHR1, PAX3, RAD54B, CBFA2T2, ZNF839, DKFZP434A062, SYNPO2L, MYCN, CCZ1, VAV3, GRAP2, ESR1, KIF18B,
ALOX5, ARHGAP11A, PIGL, DLGAP1, TPM2, URGCP, ZNF428, DBP, DAPK2, ECEL1, VRTN, NOC3L, MAT2A, PKNOX1, FZR1, CASR, NDOR1, PBOV1, EEF2KMT, TLX1, MCCC2, MAPK8IP3, WDR18, RFC1, MYOF,
LOC100130741, NIPAL3, PRKCG, COL9A2, WDR4, TNNI3K, UPK2, PCDHGA1, SOCS6, GET1, RABEPK, TREH, MRPS27, EFNA2, ST3GAL6, NPC1, TAPT1, ASAP2, CEP152, ZFPL1, SLC4A7, PHF21A, NAV3, AGTR2, FGD2,
IL18BP, TECPR2, ZNF771, FZD6, CELSR1, OPRL1, KCNJ5, LOC729164, RCHY1, MUC6, TEP1, MNAT1, OGA, VDAC3, PRR11, CDH7, UCN, BAZ2A, MAU2, IBA57, SNTB2, TEFM, CHRND, PDE12, SPATA6L,
POM121, KLRC4, PAH, FER, DOCK6, LOC100134713, ART1, LCOR, POLR1B, MLLT3, TRPM4, PRDM1, OXT, INSR, ASF1A, CHPF, KDM8, PDCD4, SARDH, ECSIT, CHD5, CHRM3, BAG5, WARS2, GRIN1,
APC, CDK2AP2, TRMT61A, KHDC4, RRP9, ZNF611, AZGP1P1, EYA3, CRHR2, IL36R, NAA50, MTRF1L, TRADD, GRM2, ST3GAL2, NR5A1, DEF6, ACOX3, TNFSF15, PSMB2, GABRP, KLK15, FZD8, HCRTR1, IGSF9B,
TGFBRAP1, RCBTB1, CKMT2, C9orf40, SIX6, GIT2, PSKH1, BCAS1, CCL24, TSPY1, FAAP24, KDM3A, IFRD1, CCDC134, MYO3A, LOC57399, H3-4, CEND1, IDUA, CACNA1I, SLC4A5, TRPC2, KIAA1661, H2AC18, SLA,
MAMLD1, RTEL1, CYP7A1, CPLANE2, GDNF, LOC100272216, FBXW10B, ADGRB1, PRDM8, DBF4B, TRIM5, IGSF1, ADRA2B, IGHMBP2, BFSP2, INPP5K, C22orf46P, CNTFR, ZNF75D, HAPLN2, MAST4, MAGOH2P, EGFR, CADM4, CLCC1,
NCF1C, DAGLA, LILRA3, PXN, DHX34, MARCHF5, TRIM3, DLG5, HEYL, SRGN, CASP6, CHRNB2, TMEM260, GNRH1, SYT5, KCNH4, CAND1, BIN2, CDK1, VPS4B, RNF126, DYM, CRACDL, BCL2, UCK2,
GRIN2C, LRRC37A4P, ABCD1, FOXB1, ABL1, PRAMEF12, TP73, ACADS, ARHGDIG, DRICH1, AQR, AFDN, PDE4C, CACNA1E, BTBD7, RECQL5, SERP1, PICK1, CACNG2, CSF3, TOR1A, DLX6, LBX1, MTREX, IL25

Down-regulated or lower (300):
WDR13 SIN3B NSD1 PPIA DAP CNTN1 PLK3 LRRC8E RFPL3 CTSL BSCL2 KRTAP5-9 ZNF764 ACKR5 HOXC5 ELAC2 HIVEP2 EOGT NEFM PAGR1 CLEC1A IL3 NPY6RP H2AP KALRN
PEX10 UQCRB AASS FGF23 SNAPC5 MTMR12 AURKC BSDC1 PGPEP1 APP CLPS CIITA MSRB2 CCL16 KAT8 TMEM231 NUP88 CHAT SMYD3 IL2 MAS1 POLR2C ZNF280A SYNGR1 ISCA1
LOC441601 MAB21L4 ZNF614 MYCBP2 TBX21 PMPCA LOC100506469 UGGT1 SZT2 PHF20L1 OPN1SW KDELR3 LOC100507009 OR5I1 TAF6L FBXL14 NOS3 SNX4 PRKAR2A VPS13C HLA-DQB2 IFNA14 NAGLU TUBA1C PRDM11
CDON KLHDC4 TSPAN4 LRRC23 CALU HMGN5 GABPA CFAP46 FN1 H3C6 DIABLO LOC283683 NPTXR ATF7IP2 MRPL33 MRPL49 CEBPB SETD2 SLC20A1 MUC13 CPN1 HIVEP3 IFT56 ITIH4 ASIP
FADS1 CPAP RHAG GCHFR DGCR11 CACFD1 MAGEA6 SYNC ATG10 DDX6 KRTAP2-4 SNX7 SLC12A6 OR1A1 DCTN1 CRYGB IFNA16 UQCRC2 SNAP25 IHH ENO2 HMGCS2 PCYT1A MYO5A RSRC2
CANX SLC29A2 ASCL3 CEBPA KRT3 SMIM2 SLC6A15 CABP5 CHRNB4 UBE2NL RBM26 OR7A5 SLC35A2 GPR137 KRTAP4-7 RRN3P1 CFL1 IRF2 PPIB PCM1 EIF2B1 BRD7P3 TCP11 ARF3 GPR135
LAMB1 ZNF586 ELAVL4 GPR12 SCNN1G SMG5 LRRC47 RUSF1 B4GALT7 YBX2 MMP27 MED6 CTDSP2 FBXO42 TEX261 SC5D DDX47 PISD ZNF35 TRAM1 RHCE TERF1 SKAP1 UBC PRDM2
LIMS3 PRND CNKSR1 STX17 CAT TCP10L3 NCKAP1L TUBA1B ZMYM5 OR6A2 MGAT1 PDPR SDHAP1 PPP1R2 LPCAT4 C1QTNF1 MAGEA3 PNLIPRP1 HP1BP3 COA7 LINC01963 TAX1BP3 TMEM53 LUZP4 PART1
ISL1 POLG2 ULK4 RGSL1 CA14 ABCD4 AP1B1 PSMC5 OR7A17 ZBTB1 CBX8 DUSP3 CACNB1 RFPL2 R3HCC1 IK KCNH2 OPRM1 SLC16A8 IL22 GABRR2 UROD SRP54 TOM1 DIP2C
SPOUT1 ATG9A HMGB1 KIR2DL3 ROS1 ITGB3 NELFB WASF2 TSFM CSN1S1 APOL3 ERGIC3 SEMA3C COQ6 TIMM17A PPP1R12B WIPI2 KITLG RBM15 PCSK7 ADCK2 GRB2 NAA11 LOC100507619 PRR13
GPX3 PNMA2 SMARCA5 KLF12 GFER DPH2 SIRPG TRIM46 ZMYND10 GPX5 ZNF384 TM4SF4 LOC400084 GPC5 METTL22 FBXL8 ANG PRMT2IP LAMA1 TTC28 SCN11A ZNF221 BTBD18 ZNF512B PIWIL2
POLR3F TMEM140 SSTR2 CDK9 PCNA OPTN HDGF PRAMEF10 FMO6P PLEKHM2 SP3P ACVR2A FAM193B CCR4 PXMP4 MAP3K6 CCK CD1A NBL1 ZDHHC3 RNF17 IMP3 ELF1 TMEM164 TFIP11

Gene set: GPRC5B knockdown 96h A375
